gammaherpesvirus 68 (MHV-68)_mouse_liver_GDS4775_microbe:112
Mus musculus, Enrichr library Microbe Perturbations from GEO

Study: GDS4775
Set type: genes differentially expressed after infection
Resource: http://www.ncbi.nlm.nih.gov/geo/

Up-regulated or higher (272):
A930003A15Rik, Cyp3a41b, B930012P20Rik, Ngef, Adgrf1, Srebf1, LOC74457, Hectd2os, Cfhr3, Raet1a, 4833417J20Rik, Ccne2, Mt2, A530079E22Rik, Hmgcr, A830039N20Rik, St3gal5, Slc26a1, Cd200, C79017, Ptp4a1, Cyp7a1, Hbb-b1, Rps15a-ps6, Gan,
BB557941, 5430404G13Rik, Iglc3, Snx10, Gm11266, 5730460C07Rik, Cyp2g1, Pierce2, Tmppe, Rab20, Slc7a2, Zfp119b, Lpin2, Bdh2, GM2818, Hamp2, Lyve1, Slc67a2, Ephx3, Sds, Abcg8, C1qb, Ppargc1b, Sos2, Gprin3,
4831407H17Rik, Irf2, Sit1, A930033H14Rik, Slc33a2, Abhd18, Slc16a7, Acot3, D4Ertd298e, 9030622M22Rik, Gm17586, Tamm41, D5Ertd121e, Cfhr1, Cyp4a14, Dbp, 1700067K01Rik, Zfp972, Mnx1, Per1, Per3, Tut4, Cxcl9, Usp2, Rsrc1,
Ube2r2, Ropn1l, Golt1a, Samd14, Kdm5a, Sipa1l2, Il6ra, Narf, Etnppl, Ppp1r10, F8, Spata2l, Gys2, Sh3rf2, Coq10b, 6030422H21Rik, Morn2, Retreg1, Hykk, LOC553090, D130043K22Rik, Dhdh, Bhlhb9, Ctf1, 4932439E07Rik,
Slc5a6, Nxt2, Il18, Gpd1l, Prss8, Hnmt, Rgs16, Hsd3b2, 2310068C19Rik, Dsc2, 2610030P05Rik, Ms4a4d, Ell3, Sult1c2, Plscr2, Cpt1a, Cd36, Lncpint, LOC100504348, Fli1, B930025B16Rik, Ppm1k, Fam234a, Ces1h, Zcchc18,
9630019E01Rik, Cirbp, Psg23, Igkv6-23, Abcg5, Ipmk, Nr3c2, Slc25a32, Syde2, Gm7367, Tmem203, Slc20a1, Mafb, GM19913, Map2k6, Abcb1a, Got1, Fgfrl1, Tdp2, Mir1931, 2610319H10Rik, 6820402I19Rik, Bank1, Upp2, 2810013P06Rik,
Il15ra, Gbp2b, Tmtc2, Arb2a, 4930545L23Rik, Myh3, 4933411D12Rik, Mknk2, Jchain, 9630009C16, Cfh, E030016H06Rik, Hyal1, Dnah12, Hibch, LOC100503214, Klf1, Ttc23, Nox4, Mt1, Fam76a, 2310015D24Rik, Mia2, LOC102635020, 4921521C08Rik,
BB166591, Gm3579, Fgl2, Pcdh17, Slc2a6, Stmp1, Tef, Gpcpd1, Krt79, Pim3, Zbtb7a, AA415038, Tk1, Zfp612, Ppargc1a, Noct, 6430501K19Rik, Grem2, H2-Eb1, Pou2af2, Dcaf12l1, C81615, Pxt1, 2810040C05Rik, Trib3,
C130015C19, Arhgef26, 7030407E18Rik, Ccdc158, D5Ertd798e, a, Meiob, Ppp1r3g, Clec14a, Ppp1r36, Nrg4, Chac1, 9530046B11Rik, Ankrd49, Gmnn, Fnip2, Bex2, 5330406M23Rik, Gm6658, 2900046B09Rik, Klf9, B230114P17Rik, Slc10a6, Klf13, Ppara,
Gm5617, A930026B05Rik, Naaladl2, N4bp2l1, 5930405F01Rik, Tox, Zfp958, Lpin1, Klhl24, Sbk1, Gm8615, Zfp748, 4631423B10Rik, Zkscan17, Cnmd, Alas1, Hgd, Mterf2, Cyp2b9, H2-Aa, Ctla2b, Rnf152, D730035F11Rik, Selenoo, Nbdy,
Clec2h, Topors, Wee1, Tigd2, Igf1it, Zbtb11os1, Slc25a51, Gm19816, Gm11827, D630036G22Rik, Mfsd2a, Slc2a9, Nobox, Lrrc28, Ccl5, Gm17762, Omd, Lrit1, 4930523C07Rik, 1700096K18Rik, Vmn1r54, Ciart

Down-regulated or lower (328):
1700018L02Rik, 1700023H06Rik, 1700048F04Rik, 1810010K12Rik, 1810019D21Rik, 2310035P21Rik, 2610524H06Rik, Mettl28, 2810408M09RIK, 2810455O05Rik, 3110035C09Rik, 4930406D14Rik, Shtn1, 4930579G24Rik, 4931408D14Rik, 5033430I15Rik, 5430427G11Rik, 6030442H21Rik, 8430426J06Rik, 9630010G10Rik, 9630050E16Rik, Shfl, A630026N12Rik, AA408650, Abcf3,
Ablim3, Acnat2, Adh6-ps1, Ahsa2, AI845619, Alg12, Als2cl, Anpep, Arhgef19, Armc5, Arrb2, Asap2, Asns, Atf3, Atf5, Atf6b, Avpr1a, B230354K17Rik, B3gat3, B930096F20RIK, Bbc3, BC021614, BC024137, BC029214, BC065397,
Bcat2, Blcap, Bmal1, Btbd10, Cad, Ccdc25, Ccn1, Cd207, Cda, Cdhr5, Cdpf1, Celsr1, Ces2b, Ces4a, Chic1, Chka, Chst13, Cldn14, Clpx, Col13a1, Creld2, Crip2, Cry1, Crygn, Cxcl13,
Cyp26a1, Cyp26b1, D030036P13Rik, D13Ertd150e, D5Wsu148e, D8Ertd67e, D930050J11, D9Ertd292e, D9Wsu90e, Dapk1, Dctn1, Dennd2b, Desi2, Dhx57, Dmbt1, Dnajb11, Dnajb9, Dtx4, Dusp10, Dusp23, Egfem1, Egr1, Elovl3, Epha2, Erdr1x,
Erp29, Fam167b, Fam169b, Fam193b, Fam81a, Fbxw5, Fgl1, Fhip2b, Firre, Fndc3b, Fos, G0s2, Gale, Gbp10, Gdf10, Gdf15, Gdf2, Gm17753, Gm19696, Angptl8, Gm7334, Gm9484, Gm9983, Gmppb, Grk5,
Gstm3, Gtf2f1, Gtf2ird1, H2-Q8, H3c2, H4c3, H4c8, Hapln4, Hcn1, Hes1, Hic1, H3c14, H3c15, Hk2, Hsf2, Hspa1b, Hspb1, Hsph1, Hyou1, Id4, Ier2, Ifitm1, Ifrd1, Ift140, Ikbke,
Insc, Irak2, Irf2bp2, Isg15, Jun, Jup, Kcng4, Kcnk4, Kcnu1, Kifc3, Klhl14, Klhl25, Lad1, Lcn2, Leng8, Lgalsl, Lnx2, LOC100048743, LOC100135765, LOC100503186, LOC100504676, Lonrf3, Lratd2, Lrfn3, Lrp5,
Lrrc59, Lsg1, Lzts2, Manf, Mansc1, Maz, Mcrs1, Mettl1, Mical2, Micall1, Mlec, Mlh1, Mlxipl, Mocs1, Mogs, Mphosph6, Mpzl1, Mroh3, Mthfr, Mvd, Mybbp1a, Nabp2, Ncbp2, Ncoa5, Ncstn,
Neat1, Nedd4l, Nek6, Nfe2l1, Nfil3, Nme6, Nmnat2, Nolc1, Nop58, Npas2, Nr1i3, Ca2, Nr4a1, Nthl1, Nucb2, Nup35, Orm2, Osgin1, P3h1, Paqr9, Pcgf1, Pdgfc, Pdilt, Pdk4, Phlda3,
Pik3c2g, Pkhd1, Pknox1, Plekhj1, Plppr2, Pmp22, Pnpla3, Pnpla6, Poglut2, Polr1g, Ppard, Ppp1r3b, Ppp1r3c, Prdm1, Preb, Prss36, Prss53, Pxmp4, Qtrt1, Rarb, Rasl11b, Rnf121, Rnf135, Rnf144b, Ros1,
Rpl31, Rtn4rl1, Rtp3, Rxrg, S100a8, Saa1, Saa2, Sco2, Sdf2l1, Sec23b, Serpina4-ps1, Serpine2, Sh3gl1, Skil, Slc10a2, Slc13a2, Slc16a13, Slc16a6, Slc18b1, Slc30a10, Slc34a2, Slc35c1, Slc39a10, Slc41a2, Slc44a3,
Slc45a3, Smco4, Smtn, Snord104, Snord47, Snrpa, Snx11, Sowahb, Spen, Spsb4, Srm, Srprb, Stoml1, Syvn1, Tagln, Tars1, Thpo, Tjp3, Tkfc, Tle2, Tmem82, Tmod1, Tpra1, Traf3, Traf7,
Trim32, Tsr1, Tssc4, Tubb2a, Tubgcp3, Twnk, Ube2g2, Ube2n, Ube2u, Ugt2b37, Vps37c, Wfs1, Xab2, Xlr3b, Xlr4c, Ypel2, Zfp322a, Zfp324, Zfp354b, Zfp595, Zfp605, Zfp775, Zgpat, Zmym1, Zfp9,
Zfp692, Zswim1, Zup1
